Gene list: CA-68-KG29_0.1uM
Species: Homo sapiens
Database: Harmonizome dataset NIBR DRUG-seq U2OS MoA Box Gene Expression Profiles
Description: Dose=0.1uM, 1-[(1S)-1-(chloromethyl)-5-hydroxy-1,2-dihydrobenzo[e]indol-3-yl]hexan-1-one, covalent inhibitor of ALDH1A1 targeting ALDH1A1 (Novartis, 71769973)
Link: https://pubchem.ncbi.nlm.nih.gov/compound/71769973
Set type: drug perturbation
Association: gene-drug perturbation associations by differential expression of gene following drug perturbation
Measurement: gene expression by RNA-seq

Increased expression (579):
PHLDA2, CDPF1, LCE1C, SERTAD1, ISG15, S100A6, ZNF593, GDF15, FDXR, NXF1, RPS15, NECTIN4, PLK3, UPP1, TIMP1, FAU, GPX1, RPL28, RPP21, IER3, UBA52, BBC3, YIF1A, GPNMB, KRT34,
ATP6V0B, ELOB, GSTP1, DYNLL2, NDUFA13, POP7, PRR9, LGALS7B, POLR2L, SSR4, RPS9, PGF, TUBB4B, CKB, S100A11, SMIM29, IFITM3, DCXR, EEF1D, NDUFB9, BLVRB, SPNS1, RPS19, S100A13, PHPT1,
ADRM1, SELENOM, FRG2, ARC, IFI27L2, SYTL1, RPS5, RPL35, ESM1, CHRNA9, SHISA2, CRYAB, RPLP1, KLC3, HAP1, TPM2, SEC14L2, NDUFA11, NME1, RPLP2, CIB1, NOP56, DNLZ, KRT17, FRMD8,
NUDT8, NKX2-5, TRAF4, LAGE3, OXLD1, SCO2, SACK1H, GADD45GIP1, PFDN5, PSME2, RPL36, TRMT112, MRPL49, IMPDH2, RPS16, PLXNB2, C11orf24, HES6, DGAT1, RPS11, BAX, C11orf96, SLC3A2, ROMO1, HEXIM1,
RNF114, SPHK1, LY6K, TSTD1, COX5B, NDUFV3, SDC1, NR4A1, LRATD1, PSMB8, PRAF2, MRPS34, TM4SF1, PSMB6, SHC1, UROD, KRTAP2-3, NENF, DGCR6L, TMEM147, SNU13, SCAF1, TENM4, IER5, SESN2,
SLC25A45, LAMTOR2, CDIP1, EI24, ATOX1, MAFF, MUC12, RPS2, RPL8, TUBB2A, BIK, BTG2, IL32, C12orf57, EPHB3, AVPI1, TNFSF9, BRD2, FAHD2B, NDUFS5, PPIF, INKA2, IFI30, S100A9, IRF1,
COQ8A, ATF3, UBB, TMEM134, UQCR11, RPL37A, LSM7, MDH2, RNASEH2C, EIF4A3, IL1A, RPL19, AURKAIP1, TRAF1, TP53I3, IMP4, TMEM258, TRIAP1, EEF1AKMT4, PNPLA2, PHLDA3, FAAP20, P4HTM, CCS, RNF181,
KRT15, EXOSC4, SNRPD2, GSDMD, TPRN, SDC4, PRDX5, SLC52A1, IL11, RNASEH2A, HLA-E, COMMD5, HBEGF, ZNRD2, PIM3, STARD10, EGR4, RGS16, ASL, MEPCE, GRHL3, ZNFX1, PTTG1, LAMTOR4, S100A2,
ZNF90, NDUFB11, LCE1E, RPL30, VAMP5, MRPL41, ARID5A, ARFGAP1, CXCL8, WFDC2, NUPR1, PSMB4, SLC6A8, CCNO, LRP10, ERFE, RACK1, C19orf25, EPS8L2, ECI1, LRRC73, NDUFB2, METRNL, BLCAP, MECR,
POLR1D, RGMA, KCNC4, SCAMP3, RPS27, LINC02762, TRPV2, YPEL3, NSUN5, HLA-A, AUP1, INSL4, NANS, RPL18, SCAND1, CSKMT, NOP53, NOP16, HOXC13, COX6B1, BOLA2B, NME1-NME2, NTPCR, OSGIN1, NINJ1,
MT1X, RELB, COX4I1, PPY, ZNF280A, ALG3, POLDIP2, PMAIP1, MRPS26, MICOS13, ETV4, RPL35A, NR4A2, C1orf122, AEN, DPP7, CDC34, MRPS11, AGTRAP, CST3, RPS10, ATRIP, MRPL40, OAZ1, SEC61A1,
RHOG, F12, ZNF530, RHBDD2, ZNF480, LGALS3, CTU1, CASP4, LSR, NR4A3, POMZP3, CNPY2, FST, RPS3, RPL10A, NDUFS7, BAG1, RPP25L, MDP1, RBM38, ENTR1, SLC25A19, SCN3B, PSMB3, NOSIP,
GSTO1, RRAD, KISS1, IPO13, GRIN2C, GPR3, HSPA1A, DYNLL1, TSKU, TMEM52, NDUFAF8, HMOX2, NKX3-1, EFNB1, COX6A1, RABGGTA, HBA2, BRMS1L, RBM8A, DPYSL4, DRAXIN, MRPL13, BOP1, SLC67A1, CHGA,
SLC48A1, SGK1, NDUFA2, RPL11, SLC15A3, SAT2, SMPD3, TRAPPC2L, PIDD1, SLC52A2, TMEM208, CNFN, TMEM158, EMC6, ISG20, SLC25A4, OGFR, TENT5C, OCIAD2, APLP1, TCEAL7, TNIP2, NDUFB7, TSPYL2, SAC3D1,
TP53RK, COPRS, HSPA6, IER5L, MIB2, RELT, SP6, GPANK1, ADPRHL1, BRD9, MPND, GPX4, ALKBH7, ARL4D, MT2A, LGALS1, REX1BD, PCNA, PCSK1N, CCL3, THEM6, NDRG1, RRP9, FAHD2A, RPL29,
ZNF296, PPP1R16A, PADI4, RPS25, RAC2, IGFBP1, RPSA, GIT1, DDB2, UBE2Z, SPRR2D, TMEM115, MZT2B, MAFA, RPS18, CDCA5, RPL15, DUSP2, IDH3G, C19orf73, COX7A2, MVD, AHSA1, TNFRSF14, LY96,
CRYBG2, NAGK, NGFR, REXO2, AKAP8L, HINT2, FUCA1, GREB1, MSX1, TLNRD1, CYSRT1, NBEAL1, ERVMER34-1, SERF2, FOSB, INF2, RHOB, EIF1AD, EDF1, AGPAT2, LAPTM5, CD70, CEP89, SERINC2, MZT2A,
FOS, CSF2, UBALD2, STK11, CD63, PTRH1, FLYWCH1, RPL18A, GSTT2, PLCD1, PAGE2B, ALKBH5, TPRG1L, TNFAIP1, PSMG4, CCDC24, GPAA1, SIGIRR, AREG, UBE2L6, RGS3, TMC8, ZNF57, SUGCT, APRT,
PLEKHF1, COMTD1, LMF2, HGS, ALDH3A1, CCL4, RGL2, NEFL, SLC10A3, TMED3, CEBPD, CD44, RUSC1, DHRS3, ERN1, TIMM10, AKR1A1, CCNE1, APOBEC3C, SLC30A3, MAFK, LPXN, PITPNM1, DNASE1L2, APEH,
TEX264, KCNF1, RAB35, BRINP2, MRPL57, GALE, GAA, ZNF574, SOD1, MANF, PLK2, SOD2, TLCD5, MLF2, TMEM222, DDX54, VARS2, LZTS1, PCED1A, SNAI1, NFKBIE, PPP1R15A, CCDC85B, SEPHS2, NRTN,
SEMA3G, PSMG3, HAPLN3, NDUFS6, FAM53C, CCDC88B, SLC16A3, FABP5, LTBR, SQSTM1, FOSL1, RGS12, PARD6G, DGKA, ZNF738, FAM185A, MYPOP, MAFG, CDC42BPG, INPP1, FARSA, RPL41, RER1, DDTL, NAA10,
F8A2, TRIM47, ZNF749, HHATL, JOSD2, METTL26, PLEKHO2, OPLAH, ORAI1, CD82, BACE1, SULF2, POLD2, BEX2, LY6E, OLIG2, CMBL, APBA3, TUSC2, ADM, RPL10L, FAM174C, RAPGEF3, UNKL, B4GALT2,
MAP2K3, CES2, NDUFA6, OTUB1, TIMP2, PLEC, LRP3, EXO5, NDUFS8, PRADC1, THAP7, RBM14-RBM4, RETSAT, PRR14, ALKBH2, MPZL3, PELO, SULT1A3, ACHE, SNRPD3, TAX1BP3, LCAT, NADSYN1, NDUFB8, CD320,
IRF3, MCRIP1, NLRX1, GAPDH

Decreased expression (1069):
DHRS2, BABAM2, TPM1, COG5, CLPTM1L, PCLO, PARD3, STAU2, TMSB4X, ZFAND3, MICU1, DNAJC1, NDUFAF2, CMSS1, MCM3, ID1, PKIG, MELK, SIPA1L1, NFIB, FAF1, BMP4, TRIO, FTO, APBB2,
ANXA10, HDGF, PFDN1, ABI2, DYSF, GNB1, MSRA, UMAD1, VMP1, CENPF, GMDS, EPHB2, NCOR1, KIF4A, HNRNPD, SNX24, TBC1D5, TRIM16, DTL, UBE2E2, KTN1, PMEPA1, RHOA, DYM, NSD2,
PTCD3, SLC39A11, CAP1, SIK3, YWHAE, USP34, WNT5B, MAP4, ERBIN, USP9X, PRKDC, ANXA2, CARD16, ACSL3, KRT80, CDKN3, SPIDR, PSMD11, SETD2, HNRNPA2B1, TPX2, ATF6, MTMR3, ANP32B, GPC6,
SEC11A, XPO1, TUBB, ACKR3, GLG1, XRN2, CLTC, DTD1, RAB2A, SND1, RHOBTB3, HAPLN1, ATG5, PFN2, KIF11, PPHLN1, MAP2K5, EHMT1, MRPL48, AP1M2, SERPINH1, SLC41A3, ARHGAP19, CANX, HNRNPDL,
TMED10, KPNB1, CCNI, EXT1, INTS9, USP13, IMPA2, ELAVL1, BUB1B, CCDC152, STMN1, CDK14, COMMD7, PPP3CA, CTBP2, SMG9, FOCAD, TP53BP2, SMAP1, CPA4, POU2F1, ACTN1, PPP4R1, PIF1, ASCC1,
ARL3, UBE2R2, EDN2, ADNP, SAMD4A, MAPK1, NSD1, CWC27, DAG1, PTPN14, RBM3, HNRNPR, TOP2B, CDCA3, PLCXD1, EML4, KHDRBS1, YLPM1, TIAM2, BORCS5, RBFOX2, PARP1, FUT8, STARD3NL, ST3GAL5,
CYTH3, PGRMC2, VPS8, PALLD, FAM171A1, CKAP5, EXOC4, CTNNA1, MAP1B, CDH4, RBMS1, RAP1GDS1, FLOT1, LACTB, RSU1, CDK4, ALCAM, PPP2R5E, BLMH, COPA, DCBLD2, ARMH3, YME1L1, GALNT2, COA1,
STRBP, DYRK4, USP14, SUN2, GALNT17, LYRM4, THRAP3, GPN2, WWC2, MNAT1, PTTG1IP, SGCE, ERLIN1, DENND1A, CAMK2D, GSK3B, WDR70, FANCC, CSDE1, RNF115, SIL1, YWHAQ, GLI3, SCFD2, HUWE1,
TBL1XR1, EPB41L2, MYO10, HJURP, PSMD14, KRT75, TPST2, TCF12, PKIB, WASHC5, GABRB3, HNRNPA1, HNRNPK, U2SURP, KMT2E, RCAN3, RAB3GAP1, NT5C2, MRPS35, AKT3, PSRC1, DDX17, TGFB2, C1orf198, PTPN21,
SDK1, SNAPC1, CFDP1, CKAP4, CRMP1, WLS, INPP4B, AP1G1, KIF18B, TRIM44, EIF3E, VOPP1, L1CAM, NCOA1, SPPL3, FARS2, HERC2, EPB41L3, DNMT1, ATIC, GXYLT2, CAMK4, CMTM8, UBAP2L, MCM6,
PDIA6, SMC4, NME7, NAP1L1, OLA1, PCBP2, CUX1, ELMO2, NMT2, NCAPD2, SMYD2, ANKS1A, SRGAP2, PPP6R3, ZFHX4, RBMX, SF3B3, PIP4K2A, ASAP1, ANXA5, ADD1, MAPKAP1, NEK2, AFAP1L1, JRK,
PITPNB, NSMCE2, RUVBL1, MED27, NUCKS1, HNRNPA3, METTL9, AMPH, KRT10, PIK3C2A, PRKCA, AURKA, PTPRG, CBX5, MXRA8, TANC2, RAD23B, CHD4, ADD3, USP39, ATP6V1H, UBE4B, MBOAT2, SHISA9, BBX,
FNBP4, MTMR12, BMPR2, ARL6IP5, TOPBP1, COBL, ZNRF2, P3H2, KYAT1, NASP, DIAPH3, SCHIP1, SCPEP1, MPP7, GSTM4, FAT1, BCCIP, SENP1, HSPA5, CCNY, MYH10, GOLGB1, DLGAP5, ANO2, TCF7L2,
MDN1, NDRG3, NEK6, ACTG1, UBLCP1, MICAL3, GRB2, DHRSX, CASK, RASAL2, WAC, CNN3, SRSF1, ASXL1, RNF24, NEDD4, ACBD6, APPL1, SPACA6, TMEM165, HSD17B4, CTCF, LMCD1, MRPS6, ARHGAP35,
TLCD4, UBE2E3, ADCK1, RBMS3, XRCC5, PRKD1, PAPOLA, PKP2, HNRNPA0, MTHFD2L, DOCK2, KLHL2, ABCF1, CNOT11, ELP3, NOTCH2NLC, POLR1A, MAP3K4, USP21, KCNH2, XRCC6, TXNDC5, SERBP1, WAPL, NFIA,
TLK2, SKA2, PAPSS1, NONO, ZNF827, NRF1, ABCC4, WNT6, GOLGA4, CFH, VPS35, C2orf68, CAMTA1, MORF4L1, MTOR, PIK3R3, SRSF3, ACP6, SEPTIN9, ROCK2, CCDC47, FRMD6, SMCO4, LRRC20, PRAME,
CTNNBL1, SSBP2, MAP3K20, RPTOR, MARK3, YEATS2, KDM1A, GNS, NRDC, MTHFD1, NFIL3, CDKAL1, SGPL1, GIGYF2, IDE, PGM1, LPIN1, ACTR3, CHURC1-FNTB, EARS2, ARHGAP31, WDR76, CCBE1, SLC11A2, SH3BGRL,
LPP, CDK5RAP2, TSPAN31, REPIN1, EZH2, NXPE3, TBC1D1, CSE1L, COMMD1, GLI2, ERH, SHOC1, ZBED11, DEPDC1B, PPA2, SS18, TLE1, HSDL1, SPATS2, IDH1, PAWR, LIX1L, AAGAB, RBM6, HHAT,
SLC12A7, GINS2, LAPTM4B, NF2, SFPQ, OSBPL10, CYB5A, PSEN1, IPO11, PEX11B, ASTN2, CENPE, XPO6, MCM5, BPTF, PBK, AOPEP, STAU1, THY1, AGGF1, CREBBP, PMF1-BGLAP, AQR, METTL4, SSB,
RAB3B, PHF8, SEC24D, ITGBL1, PTK2, VPS45, PPP6R2, FAM114A1, ZBTB25, SPTAN1, IGFBP5, IFT57, DPEP2, CAPZB, CLSTN1, CCDC85C, BACE2, SEPTIN2, RNF5, HNRNPM, INTS4, TCF7L1, GOPC, C1orf174, BTRC,
MSI2, MAGT1, USP22, SNRPG, TARDBP, MDFIC, AVEN, LMAN2L, MTA3, TMEM126A, SMYD3, ZFHX3, BTBD7, SLC7A11, RAP1A, GPSM2, PEF1, ARHGEF10L, COMMD3-BMI1, PXMP2, NUP43, DNAJC8, SRPK2, LDLRAD4, CERS6,
ZNF404, KCNK1, PRC1, RANBP2, BAZ1B, EIF2D, FBXO31, TMEM45A, ABCD3, EIF3H, HILPDA, ANKRD44, POLE2, PHF21A, LMNB1, TMCC1, CNKSR3, TMEM14B, DHX9, ZDHHC2, PTPRA, GLS2, SPTLC1, UTRN, FXR1,
RRM2, ZRANB1, RASSF4, PER3, SUN3, TRIP13, PUM2, SLC35E2B, CLIP4, ALG14, EZR, STRN, SDHD, MTHFD1L, HMG20A, HMGN3, KIF20A, PIGN, PPP2R2A, PEPD, SEC62, GRK3, ARRB1, SNRNP40, ITGB3BP,
ARPIN-AP3S2, ARFGEF1, SNX13, WDR33, CCNJL, MBD5, USP32, BMERB1, ATP2C1, MAB21L4, SET, DBN1, PCBP1, FAM110B, ANAPC7, AK1, VAPA, SLC39A9, AATF, TRIP12, PTCH1, ATG10, ADAM9, ERO1A, PRPF3,
DHX57, ATG7, CS, COMMD9, WDFY3, GNAL, CDC42BPA, AGK, NCKAP1, EEFSEC, PTPRJ, RTN4, STX18, PDLIM1, CAMK1D, PSD3, PHF14, FOXO6, ARHGEF7, KIF5B, PDLIM2, TTLL10, CALN1, TUSC3, NUAK1,
ADSL, CAVIN1, EPM2AIP1, AXL, PEAK1, FBXO16, ST13, DHX15, GTF2F2, MMP24, CTSC, ZWILCH, MN1, ANP32A, ZCRB1, TXNRD1, FRMD5, C9orf85, SUCLA2, TMEM230, TWSG1, MTUS1, OSBPL9, PLCE1, HSP90AB1,
CNPY4, NCAPG2, UBOX5, MYO5A, PTPRF, RBM15, MATR3, SLC30A6, AMIGO2, PBX3, KNSTRN, LIN52, PLK1, CAPRIN1, MAP4K5, AP3M1, PBRM1, DNAJA3, QTMAN, ERGIC2, TOP2A, SENP6, COMMD2, SFMBT1, SPAG5,
ADGRG1, TENM2, SH3BP5, NPEPPS, NUP54, BNC2, COPZ1, SCD, NUP155, IMMP1L, ADIPOR2, PTGES3, NR3C1, IMMP2L, LOXL4, NUF2, LOXL2, KIRREL3, ARID1B, CLCN3, SMARCA4, GPX8, TBL1X, DPH3, FBN2,
ARPC1A, NR2F2, DERA, RNGTT, XPO5, ANKHD1-EIF4EBP3, PKN2, TAFA5, RHEB, COL1A1, RAI14, WNK1, KSR1, EHBP1, TRIM37, DNAL1, RBBP4, AP3B1, ATF7, TEAD2, CPPED1, MYCBP2, UBXN2B, COL4A2, PTPN2,
NFRKB, MYH9, MCM7, AP2A2, LMBR1, ATP5PB, TMEM123, HDGFL3, EP400, CDC50A, UBE2D2, PSMD10, CPNE1, PDIA3, SMCHD1, LASP1, RNF216, CDK6, SGK3, PNMA2, KIF13A, TRIM7, SPARC, TNRC6A, RDX,
NR6A1, PEX3, FKBP5, LSM14A, OIP5, DIS3L, ATRX, DIXDC1, PGK1, CUL3, G3BP2, DYNLT1, ODF2L, DUT, USP47, NCOA3, MSANTD3, ATXN10, MAPRE1, FNBP1L, TMX1, TBCD, FUNDC1, AGFG1, ZNF609,
ITSN1, NFASC, FAM149B1, EDC3, NPM1, UBE2L5, CDC27, NOAZFP, TELO2, BMS1, IFT52, TFDP2, EPB41L1, KLHL13, ORMDL1, GNPNAT1, CCNB2, SH3PXD2A, HNRNPH2, ADAMTSL5, SBF2, E2F2, ZMYM3, SEPHS1, STIM1,
TRERF1, PCDHB16, C2orf69, DNAJC13, RTF2, GPHN, SUPT16H, ADAMTS12, MICAL2, MORN2, DTNA, MTMR2, SSBP3, ASH1L, PTPRM, USP38, RBMS2, HNRNPH3, CIC, NBDY, DCAF6, RPRD2, RECK, NCAPD3, PIANP,
BRD7, PLAC8, ABLIM1, SYNPO, PAQR4, SFXN5, ANO10, CDC7, TUT4, TIA1, MAP3K7CL, HCFC1, KDM3B, CAPN2, NIN, TNS3, URI1, TSNAX, MTMR11, PRPSAP2, RHOQ, CHCHD3, SRGAP2B, IFT122, RPN2,
DYRK1A, SPATS2L, MSRB3, MED13, PSIP1, SEMA3E, PIGBOS1, KDM5A, CDCA7, C12orf75, MRPL47, DDX50, MBNL2, HERC1, LRRC28, FAM168B, GOLM1, MAN1A1, STXBP6, ITGAE, VPS13A, GFPT1, RTCA, SAE1, ORC4,
RALGAPA2, SEPTIN6, MYO1D, NF1, UBE2J1, PTPN4, GLB1L, ANLN, HNRNPC, BIRC6, ARHGEF40, CUL1, EVI5, VXN, RAB3IP, MIS18BP1, MYO9A, UNG, UGP2, BAZ2B, CTSL, LRP6, CHMP5, ZNF26, PITPNM3,
ILF3, NUBPL, B3GALNT2, FBXL20, CDH2, RRAS2, PPME1, CCDC112, PDCD6IP, TAF4, NLRP4, SEH1L, SVBP, RTL6, FOXS1, ZBED3, TP53BP1, NCBP1, KIAA1671, CBL, MLLT10, UBE2D4, FBXO9, MAPK8, CDC123,
PPP2R3C, CNOT1, SYNE2, DCBLD1, SRBD1, RBM23, CC2D2A, ZNF207, VAMP7, MMS19, UBA6, AREL1, REXO5, PABPC4, ABCC1, CDH13, UTP20, SIN3A, MZT1, MRPL11, KCMF1, MANEAL, DDHD1, SETD3, GLRX5,
SRSF2, BHLHE41, HNRNPU, FUNDC2, EPHX2, CUTC, CD9, WDR7, CALM2, VAT1L, ING4, SWAP70, CRYZL1, PRR36, ST6GALNAC5, WNT5A, NDUFS2, CLASP2, UNC13B, FIGN, ATXN7L3B, PPRC1, LIMS1, MSMO1, CBX3,
SMARCC1, UCHL5, ANXA11, ARHGEF11, RIC1, DCP2, CNBP, THOC2, NPHP1, ZNF627, NUMB, SQLE, MPZL1, SMIM7, FGGY, TESK2, PIGM, MRI1, TAX1BP1, BCL7B, DHX40, TTC1, ARID1A, RTKN2, HNRNPF,
PDS5A, ECT2, HIPK2, TMEM106B, STK4, PPP1CC, VPS26C, TIPE1, MTPAP, NARS2, DIS3L2, FIP1L1, CSTF3, GNG12, MAF, AGAP5, SETD6, SRP9, LZIC, PRKACB, PHLDB2, RSRC1, WDR59, MED14, IGSF3,
EPB41, ZKSCAN2, TUBD1, RTRAF, MED20, RGS9BP, TOMM40L, DROSHA, ACO1, SOS2, UBE2L3, CLIC4, HP1BP3, ALKBH3, USP46, MATN2, TIAL1, TNFRSF6B, ASPM, PRKRA, SPAG9, MCU, USP48, SLC44A2, KIFAP3,
B3GLCT, NOTCH3, LARGE1, PHF19, FNDC3B, RPN1, NLN, SUMO2, PPP6C, NOL10, PRICKLE1, C19orf12, PANK3, ANKRD17, AKAP10, ARLN, TCERG1, KAT6A, API5
